Set: BRD-K71221636
Species: Homo sapiens
Database: Harmonizome dataset LINCS L1000 CMAP Chemical Perturbation Consensus Signatures
Set type: small molecule perturbation
Association: gene-small molecule associations by differential expression of gene following small molecule perturbation
Measurement: gene expression by L1000 assay

Increased expression (299):
MT4, HTATSF1, COBL, CHERP, CD8B, CLDN18, GRHPR, KIAA1614, MYL1, TBXT, CAPN9, NECAB2, CST3, MAEA, CHI3L1, TPD52L2, GKN1, ITM2A, EPHX3, LOC283683, TNFSF11, SPAM1, BMP2, MAN1B1, EPX,
CHRM4, ARL14, PLA2G10, SSTR3, ANXA10, COLGALT2, CD68, TUBB4B, MT1M, ENTREP1, TEKT2, ZFR2, CD320, MAP4K4, COL9A1, ANO3, ATP4B, SSTR2, ATG13, IL2RG, SLC7A10, KRT17, SH3GL3, RNASE2, CADM3-AS1,
CRABP1, CTNND2, FAM32A, CDH12, PRAMEF10, RAB6B, B3GNT4, PIH1D1, SH3GL2, SEL1L3, MYO16, AZU1, BEGAIN, SAFB, TMPRSS4, CHIA, GRIK1, PAK3, HOXC11, PLA2G2D, TFDP3, PIK3C2G, ARHGEF4, GRIN2A, AFF2,
HLA-A, MAST4, ACTL8, DNAH9, MAGI1, GOLM1, RPA4, CFAP46, GPM6B, EDF1, B3GALT4, PPP2R5D, CDO1, RNASE3, FAM193A, HOXC5, USP29, KIAA0319L, ZNF408, MUC5AC, MUC6, PPL, TNFRSF9, CNR1, CLASP1,
RASIP1, MFGE8, PRKCB, KCNA2, STAB2, CYP7B1, IRX5, MS4A3, FAM90A1, SIK3, SULT4A1, CUL3, COL11A2, NAB2, HLA-E, CDKN1C, HDAC5, SPAG11B, GPM6A, DHX8, SPOCK2, TRPM3, BRD3, NCF4, SLC1A2,
PRDM12, LIPF, ADH6, PRG2, SCN8A, PLPPR3, PDIA2, GPER1, PRSS21, HLA-C, QPCTL, TECR, KCNJ4, PTPRH, ITGA10, DLX4, SEPTIN4, YIPF3, ST3GAL4, ETV7, ZNF574, CLTCL1, EXOC3, SPINK4, BCKDHA,
RPL34, DRD5, WRAP53, ARSB, TCTN1, RPS6KA2, MCM3, SLC30A3, SULT1C2, TRHR, AGAP1, MMP9, DRICH1, TUBB3, GNB3, CAMK2B, LYST, SLC1A3, WIPI2, DUOX2, SLC75A1, DHTKD1, MYT1L, STAT4, PLAUR,
TRAPPC9, CYP2C9, NFKBIA, THBS4, CHST8, BCAS1, CYP3A43, ALPG, YPEL1, TAOK1, TAC1, HLA-B, CD9, VILL, ECE2, UBA52, SLC28A2, WBP11, IFT122, ST3GAL5, CA2, P3H2, IL27RA, A4GNT, HTRA1,
INA, BUD23, SLC28A3, TSNAXIP1, MPPED2, TBX21, TRAT1, MAP4K1, GRB10, SUPT5H, SATB1, TNFSF13, MATK, DLGAP2, NCAN, SLC6A12, MYOZ3, APOC2, SH2B2, CNMD, APOM, ELANE, SYP, STYXL1, FSD1,
DAZL, MIIP, CELSR2, CLTA, ZNF335, A1CF, CLTB, PDCD4, KLRD1, RGS6, TUT7, LAX1, TTYH1, TOR1B, MAST1, EPHB6, PTGDR2, IRX4, ZNF444, PAPSS1, SERPINA4, NOVA2, GPR75, EZR, BCAN,
DYNC1I1, NT5M, KDM4C, RAB4B, RPS9, DCUN1D4, APBA2, FGFR3, VWA7, GAREM1, MT1F, ECEL1, CHST7, HYAL1, CHST4, CD38, CXCL9, S100P, SIL1, CCDC92, MXD4, RCL1, IP6K2, MAOB, SOX9,
PRTN3, NDUFB8, IL5RA, GRK4, SLCO4A1, KIF5A, USP11, TKTL1, CGB3, GIMAP5, PENK, CACNG3, ACOX3, HDC, NEO1, CRHR1, SCNM1, BRAF, GP1BA, CETP, KCNIP1, PPP1R26, PASK, UGGT1

Decreased expression (263):
LBR TMCO1 CLIC4 CPOX CDK4 H3-3B RO60 SSX2IP CAND1 RPGRIP1L MAGEA12 POLR1F NAA50 MGAT2 MAP4K5 PSMG1 SHMT2 ANXA7 NUP107 SEPTIN9 CENPN KRR1 TIA1 MAP3K12 ZZZ3
LRRC40 MRPL58 DLAT CACNA1D EDNRA DUSP12 NUP85 SYPL1 SERBP1 TMEM97 ACADM WSB2 CISD1 CDKN1B PPIF PCNP PHLPP2 FMO1 PDZRN3 TMEM135 IBTK INPP5A FCGR2B ARPC5 FILIP1L
LPGAT1 MAGEA3 FAM30A CAMK2N1 MXRA8 MEIS1 ADAM9 GTF2F2 SMCHD1 ZNF451 ANXA6 NAT9 VIL1 UTP14A SLC25A36 MLH3 TRAF5 PPM1F ZBED5 ELOVL5 TCF4 RAI14 DPH2 TMC6 HEATR3
MRPL36 CKAP2 PRKD1 ZNHIT6 ZFPM2 UCK2 RPAP3 ALCAM IMMT EXOC5 SUMO4 TMLHE GNG5 ANKS1B HEATR6 TAF9B HMGN4 DCK SULF1 NUCKS1 APPL1 INHBA CMAS CDC42SE1 ZNF23
KANK2 RFX7 NEK7 SYNC TRIM14 PPAT ELAVL1 AKAP11 CHMP3 VPS26C MRPL20 GLS BCKDK SEC23A TCIM SERPINE1 WNT2 SPOP NME7 MRPS7 SMC4 NUP93 ECT2 CHSY1 CRYZ
GBE1 SMURF2 OPA1 YEATS4 SLC39A4 ZNF155 TNS1 DCAF6 DAP3 CLGN CHRNA3 KAT8 FAM20B H2AZ2 CORO1C ANXA4 SUCLA2 PNLIPRP1 PFKM VANGL1 RCBTB1 H2AC25 UTP18 SKP2 SHCBP1
FAM86C1P INHBB MPI TMED5 TUBA1B SAMD4A RECK ERI2 SKA1 SNRPE SH3TC2 GTPBP2 EPS15 HNRNPR TXNRD1 TRPC1 LARP4 TPM1 CCND1 ADORA2B DEK STX17 MBD5 MICAL2 RHOQ
UCP1 EIPR1 DCTPP1 CHTOP ATF1 PKN2 PLAGL1 TBC1D16 ZNF426 BNC2 CEL SDCBP AP5M1 ZWINT COPZ1 MLH1 SRSF11 GHR RAD23B ZNF614 HAND1 TIMM9 MON2 MYH10 LIMA1
CDH11 TBL1XR1 PHKB VCAN SCML2 KCNJ8 CIAO1 GPR161 CPNE3 PPIC B4GALT6 ZNF107 ANGPTL2 OSTM1 CMAHP SRSF7 TAF1A CHD9 FGG RAB23 SLFN12 ZNF334 MAGEA10 THBS2 CMTM6
CEP192 TDP1 PLSCR1 OSBPL11 ZNF37BP MAPK9 GATA4 ZNF480 DNASE2B QTRT2 TSPAN6 MYO5A DYNLT1 CCT2 LPP FBN1 NBEA TWSG1 IDH3A ARSJ XPO1 SDHB LXN TCEAL1 IPO9
SOAT1 NT5DC3 KLHL20 EPOR TSPO2 ZMYM6 TMX1 PGM1 CTDSP2 FPGT MPC2 B3GALNT1 SMARCD2
